BRD-K09248459
Homo sapiens, Harmonizome dataset LINCS L1000 CMAP Chemical Perturbation Consensus Signatures

Set type: small molecule perturbation
Association: gene-small molecule associations by differential expression of gene following small molecule perturbation
Measurement: gene expression by L1000 assay

Increased expression (285):
SBNO1, IL18, MTERF3, DUSP22, UQCRB, CDYL, GAS7, RABGAP1, NVL, VPREB1, PTDSS1, CLEC2D, PRMT2IP, PPP2R2B, SLC36A1, TTR, SLC43A1, MEST, RNMT, MRPL36, CDO1, CAMK2N1, SLC38A4, CTSD, UBXN2B,
CEP76, CEP192, MLH3, DAAM1, PPCDC, SKA1, LIPC, SGK1, EVI5, PHF24, WASL, TSPAN8, BBS7, RAB3B, FAM30A, NPTN, MTUS2, CSNK1G1, STK3, LAT2, CLPX, MAG, RALBP1, AHSG, CAST,
SERPINC1, SCRIB, SLCO5A1, KIAA0586, ALDH4A1, MYH15, JAG1, CCND1, GCGR, TTC1, PNMA1, SULT2A1, ATP8A1, ITIH2, MCM4, UPF2, SGMS1, SLFN12, E2F8, NID1, UGT2B4, CPN2, C1GALT1, TSC22D2, INTS8,
RP2, MAP4K5, NEK4, FANCI, FUBP3, NPY, SERPIND1, RASSF2, EIF3D, PHACTR1, SMTN, IREB2, ATF2, PEG3, F13B, THBS1, KIF23, COX6C, NXPE3, FAM13C, FEM1B, ZBTB7C, BPTF, MAFB, RFC1,
ADGRB3, SOX3, PIPOX, TM2D3, SNHG20, ZCCHC24, ARID4A, RABIF, CEP15, LPIN2, SLA, SHOC2, SLC6A15, SNAP91, RAD17, ZNF350, IL2, ELOVL2, LXN, SNHG14, MYH8, PPM1D, PID1, DYNC1I2, GAS2,
CENPQ, F10, NSA2, CD79B, CSGALNACT2, KIFBP, RNF38, CES1, NBN, VPS13B, FNBP1, SNHG3, TCAF1, GID4, CUL2, RPL28, PAWR, TMEM11, SERPINA4, ASGR1, PAH, HMHB1, IGFBP1, MIA2, APOA2,
CD19, PURA, BRCA2, DDT, SYMPK, AKR1D1, GVINP1, LIN7A, ATXN3, KCTD12, AKT3, ACTN4, FETUB, ZWILCH, RB1CC1, HTR1F, G6PC1, CALCB, XRCC4, NAP1L3, BCAS3, LILRA2, SHISAL1, NABP1, F5,
CADM3, TUBBP5, SLC44A1, ABCG5, CINP, ARIH1, STRN4, RPL36, TMF1, CRISPLD2, ZCCHC4, APPL1, PGGT1B, AP3M2, SCAPER, RGN, SERPINI2, NUDT9, KLF3-AS1, MS4A1, CADPS, CLEC11A, TAF1A, C2orf42, P2RY10,
ADH6, MYCBP, MCF2, KAT6A, COL5A1, FKRP, SVIL, RPAP3, APC, MSH3, FN1, FEZ1, ZNF140, DST, SRD5A1, MBIP, OPN3, NLRP3, ORM1, MYL12B, SH3YL1, FXYD7, ERO1A, COPS5, OR7E14P,
MOG, COIL, CLIP2, RAP1A, EEF1D, TDRD7, TSPAN2, CCNI, USP22, MAP2K5, CUZD1, DTWD1, ZW10, LTK, ACHE, SERPINB1, MYH9, ARG1, ECM2, ELL, YIPF4, TIMP3, SH3PXD2A, GAS1, PARPBP,
HCFC2, TUT7, NKAPD1, STXBP3, PRKCA, ZNF217, WDR1, SLC2A2, PPP1R12A, GOLGA7, PCNX4, RPL26, AFG3L2, CEP135, ZBTB38, MPHOSPH10, SLAMF7, MYH3, E2F3, LY6D, TOPORS, GLDC, FGF7, GID8, PCDHA6,
CDK5R1, ARFGEF1, CDH8, AOX1, RPL7, FBXO46, APOA1, AP4S1, PPIP5K2, SMG1

Decreased expression (356):
PMM2, FAT1, TLX1, SNX29, PCDHB1, TSN, PSMB1, LINC01565, CER1, PYCR1, ADAMTS3, ZBTB24, NIT1, SLC1A6, CLUHP3, NOD1, CD1A, KIR2DS4, RBM4, ADAM20, MRPL49, CST5, TAFAZZIN, GPR12, LGI2,
MAP3K19, SETD1A, EGLN3, STX4, SNTB2, HSF4, MTCL2, SEMA6D, RGSL1, PAN2, GPR161, GRIN2C, FSTL4, ADAT1, CEACAM4, KIR2DL1, KCNIP2, LRP2, SLC26A10P, CLEC10A, GRM4, SLC5A7, DCAF1, THBS3, DNAJC11,
TNFSF15, ENPEP, H2AC14, LYPLA2, PDE1B, FGF20, PTPN4, HPS1, QSER1, H2AC13, TMEM120B, MAP2K6, PRSS53, PI15, ARHGEF15, ANKRD6, SNTA1, SMPD3, PDHX, DNMT1, NFKB2, SCN4A, CTSC, ANO2, YIPF2,
HRH3, IPO13, GSTCD, SLCO2A1, PAX1, TREML2, GRPR, CARD14, CST2, TRIM45, CFAP298, WNT16, DDX21, ADAMTSL4, COASY, NFKBIA, METTL25B, MYCN, PFDN2, CES3, ACSF2, ADNP2, SUSD5, AQP7, DPEP1,
TBXAS1, SALL2, EOLA1, WSCD2, RIMS2, CPA3, OR12D2, FGF2, HCCS, SNF8, HYDIN, SPTLC3, WBP11, GDPD3, TFDP2, CST4, MMP1, CD209, KCNJ5, MAP3K12, RHPN1-AS1, DRC4, MCF2L, PLXDC1, TRAM2,
HBE1, CYP26A1, TMEM231, SRSF7, CDK16, TXNRD3, ZNF562, SMPD2, SLC39A1, TUB, CA11, ACKR4, GNB3, AQP2, P3H4, PDK2, CST1, SCD, EMC8, ZNF702P, PTPRO, COPZ1, LYVE1, KCTD14, ATXN8OS,
LINC01260, SPIN2A, PTPRB, COLEC12, RRH, MS4A5, SEMA4F, HOXC11, OR7C2, RHOT2, NAGPA, P3H2, FARP1, FBXW10B, POLR2H, GJA4, TARBP2, ABCC1, CIAO2B, MMRN2, FCER1A, LHX6, RASGRF1, IFNA21, NPPB,
IRF6, PSG2, ZIC3, PDHA1, HIGD1B, KSR1, LYZ, DEXI, TMEM208, RAPGEF3, SERP1, YAP1, ATP5PO, GLB1L, SLC12A7, MUS81, VPS11, PIK3R3, FAM184A, MLYCD, RPL10, ESR2, CLCN2, ALPK1, TMEM185B,
TEX11, RAMP3, SDHC, C6orf15, ROR2, REV3L, LRRC36, IL32, DEFA5, BRD7P3, ULBP1, EMC1, PRAMEF11, INE1, PDGFC, GNB1, KLHL1, TCTN1, EDC4, POGLUT1, TCIRG1, PODNL1, NMU, GMPS, FSD1,
HLA-DQA1, FIG4, AFF3, CETN1, MCM3AP, HMGB3, PWP2, NECAP2, CCDC177, IPPK, RAB17, NEU3, TAS2R13, BMP4, PRMT8, THAP7, ELMO3, UCP2, RAP1B, PEX7, FSCN1, USB1, PTGS2, SGK2, VPS4A,
MRPS30, COQ9, RBFA, FNBP1L, TSPAN9, PCNX2, ACAD10, CLCN7, MGP, HDC, SLC66A1, ZCWPW1, FAM86C1P, ANKRD13C-DT, RORC, PHAF1, SRCAP, POU6F1, CRH, CHI3L2, EIF2B5, ADCYAP1R1, NCAPD2, GJA1, IFNA17,
PCCA, CASR, ARHGEF5, HOXA2, GPR31, KRT83, ACVR2B-AS1, TREM2, CFAP45, EOLA2, MEP1B, SEC31B, UBQLN4, APOBEC1, MMP15, INPP5J, AKR1C3, CDK20, KIF25, ACTL8, EPB41, DCHS2, SPTB, CTCF, PARP12,
FUZ, CLBA1, CCDC71, ERCC3, GBX1, ZNF611, S1PR2, KRT76, NUP43, EFS, SFXN1, TNK1, TSPO, ZFHX2, NENF, MUTYH, GPATCH4, ZC3H7B, PIGQ, KRTAP1-3, CD2BP2, MAOA, ADPRH, ADGRB2, SNX13,
GPR137, YTHDF2, YIF1A, PLCB4, NTS, NXPH3, SSX7, GOLGA2P5, DRAP1, MMP27, ABCA4, UBE2I, DIP2A, RRP1, NUDC, S100A5, CNTN5, B4GALNT1, ATF3, IFNA7, RNASE6, CDK11A, SYK, SPTBN5, SEC13,
PORCN, ELOVL5, ERBB4, SMO, NAXD, CD1B
